Experiment: PITX2 KO MOUSE GSE50399 CREEDSID GENE 3058 DOWN
Species: Mus musculus (genes given as human orthologs)
Database: ChEA3 benchmark signatures
Content: genes that go down after a single transcription factor is knocked out, knocked down or overexpressed (GEO study)

Genes (125):
ACADM, ACKR3, ACOT13, ACTA1, ACTB, ACTC1, ALDOA, ATP2A2, ATP5F1A, ATP5F1B, ATP5F1C, ATP5MC3, ATP5MF, ATP5MK, ATP5PB, ATP5PD, ATP5PF, ATP5PO, BDH1, BSG, CAT, CCNG1, CHCHD10, CHCHD2, CKMT2,
COQ7, COX17, COX4I1, COX5A, COX5B, COX6A2, COX6B1, COX6C, COX7A1, COX7A2, COX8BP, COXFA4, CSDE1, CTSS, CYC1, CYCS, ECHS1, EIF4A2, ERO1A, ETFA, FABP3, FASN, FAU, FOS, FTH1,
GAPDH, GCDH, GPX4, GSN, HSPB6, HSPB7, HSPE1, IVNS1ABP, LDHB, LMOD2, LPL, LUM, MB, MDH1, MDH2, MGST3, MPC2, MREG, MRPS33, MYBPC3, MYL2, MYLK4, NDUFA1, NDUFB10, NDUFB4,
NDUFB9, NDUFC1, NDUFS8, NPPA, NPPB, NUDT8, PDK4, PHYH, PLN, PSMB2, PSMB7, PTGDS, RP9, RPL13A, RPL23, RPL38, RPL41, RPS11, RPS13, RPS15, RPS2, RPS25, RPS28, RPS29, RPS8,
S100A1, SDHB, SLC25A3, SLC25A4, SLC2A4, SMPX, TCAP, TECR, TFB2M, TMED2, TNNC1, TNNI3, TNNT2, TOMM5, TPI1, TPM1, TPT1, TTN, TUBA1B, TUBA4A, UQCRB, UQCRC2, UQCRH, VDAC3, XIST
